Gene set: GSE160373_1_v_2_pparg_mouse
Species: Mus musculus (genes given as human orthologs)
Database: Harmonizome dataset RummaGEO Gene Perturbation Signatures
Description: gavaged dehpï¼x88625 mg/kg bwï¼x89 90 days [wt strain c57bl/6 liver sex male wild type agent bw) vs gavaged 0.5% cmc 28 days [ko strain c57bl/6 liver sex male macrophage specific pparg knockout agent 0.5percent (RummaGEO, )
Study: GSE160373
Link: https://rummageo.com/term-search?q=GSE160373
Set type: gene perturbation
Association: gene-gene perturbation associations by differential expression of genes across RNA-seq samples from NCBI GEO
Measurement: gene expression by RNA-seq

Increased expression (548):
S1PR3, ADRA2B, DPYD, TMEM268, EPSTI1, FKBP2, CHSY1, ZEB1, ZNF865, KATNIP, EIF2S3, GLRX2, C14orf132, NCOA7, ECM1, AGT, ENG, FRMD5, HNRNPUL2, TYROBP, CYBB, FMO1, LAMB1, RBP1, STAB2,
RNF150, TNFRSF21, NCKAP1, F8, IFNGR1, FXYD1, CHKA, SPI1, VASP, SOD3, AP5B1, SETBP1, SH3KBP1, CADM3, CFI, RFX2, SAMHD1, SLC25A22, NOTUM, LOXL4, TENT5A, RBPJ, ZCWPW1, DNASE1L3, CHST15,
NYNRIN, RAB13, SOX30, IFIT2, CTSS, SAMD9L, MAP4K4, NECAB2, PDZK1, LRATD2, SEPTIN4, PIP4K2A, SNED1, PIP5K1C, NCALD, MAPT, TMSB4X, EDNRB, IRF7, POU6F2, HOXB5, TMEM132E, MSR1, IL5RA, TMOD3,
PLPP1, PIP4K2B, SLC17A4, FRMD4A, PKD2, ACVR1, CCND1, ITGA2B, TMEM86A, ACY1, EZH2, GMNN, SERINC3, TCIM, ECE1, PCDHGC3, ADAMTSL4, BEX3, NFKBIE, CILP2, KCNAB2, GUCY1A1, CUX2, HERC6, APOM,
PLVAP, LRP5, RELN, TBX20, INPP4A, C1QTNF1, PTGS1, EVC, SLC30A3, GFOD1, BMAL1, PARP12, CD14, INPP5E, ARID1A, ADPRH, USP12, NCMAP, CD5L, CEP295NL, KIF20B, SOX7, DOCK2, LECT2, DDX3X,
HHIP, LRTM1, ASPRV1, EFHD2, TGFBI, FAM25A, RNF144A, PLXNC1, MSN, PRLR, HAO2, MPC2, MAF, RCSD1, SLC13A3, CCN4, CLEC1B, SNX12, SDC3, COL14A1, TEAD4, SGPP2, IAH1, ALB, POLD1,
ADGRA2, DSCAML1, MLLT6, FAM13B, STON1, CCBE1, CXCL12, PRKAR1A, CDKN1A, EVL, ESR1, CBS, RAB27A, C1orf21, DOK2, CHD9, CD52, STX7, SRGAP3, ADGRE5, FMO2, CYP39A1, LAPTM4A, DAB2, TTR,
F13B, PLEKHG5, ITPRIPL2, ANGPTL6, C1QA, LAMA1, CYP17A1, ITSN1, DTX4, RAPGEF3, MMD2, LONRF3, FMO3, SYBU, TNFRSF11B, HGF, PLCH2, WIPF1, RUSC2, ABCD4, UBA7, LAPTM5, HABP2, HMCN1, ITGA9,
PLPPR1, ITPRIPL1, SLCO4A1, CAMKK2, PLEK2, CENPA, PROM1, DCAF6, MED12, BCL9L, RDH5, INPP4B, SOAT1, BMP5, RRM2, LYST, NEURL1B, CMPK2, PARP9, INPP5D, LZTS3, PARP11, CYP4X1, TNRC18, BGN,
APOBR, ENPP1, ABI2, RPL3, ALDH16A1, HGFAC, ETS1, ITPR1, DUSP22, PON1, LRRC25, ANKH, ICOS, SIPA1, HIVEP3, ROBO2, POSTN, SDC2, ITGA1, SMC6, RTN4RL1, CTSB, NR1H2, BAHCC1, GDF2,
SOCS5, MPZL1, CLEC4F, FBXL5, KCTD12, BTD, SPTSSB, FPR1, CD55, ABCD2, CEP192, BMPR2, ZBTB7A, NKD1, PLXNB1, PLA1A, LCAT, PPARD, ARRB2, DISP2, CRLF3, HAL, HEATR5B, SH3TC1, CDH5,
PRELP, TRIM56, MAP3K3, LRATD1, SIK2, ISG15, MAZ, SVOPL, GABBR2, HDAC7, PRDX4, HEG1, APOC3, GLUD1, POU2F1, APP, ANK2, ADRB1, TNS1, S1PR1, TCF24, TCF7, DHX58, MARCKSL1, PIK3CD,
TTC21B, RCN1, XTBD1, CD44, AFAP1L2, LGALS9, STEAP2, DCAF15, MICAL2, RNASEL, CDKN2C, MMP14, C1QC, ADGRE1, OBSL1, GON7, ZDHHC18, MX1, KIF3C, SGSM1, ENHO, HEXB, TBX2, RCN2, ASPDH,
ADAM17, SLC30A10, SLC3A2, MAPRE2, ARHGAP23, DCN, CHIC1, CKAP4, NPAS2, SERPINC1, CD84, STXBP1, CD48, ARHGAP25, NCF1, CCL24, IRF2BP2, PBRM1, SDCBP, CORO7, ZNF579, GREB1L, LGALSL, FAM78A, NOSTRIN,
SELENOP, MCFD2, NID2, HCK, RAB8B, IL18BP, IL2RG, CFAP70, FZD8, B4GALNT1, GRID1, SKIL, TFCP2, PLEKHO2, LOC124904660, CLEC4G, PALD1, ZKSCAN2, SP100, POMT2, GALNT14, MEST, UNC93B1, GJA4, IRF9,
FPGS, NAV2, TM6SF2, TUBB2A, SIRPA, CHSY3, IGSF6, LCP2, AVPR1A, PREX1, CTSC, ARVCF, BCO1, IFI27L2, CEP68, F7, LRMDA, STAMBPL1, APH1B, RUNX3, SPRED1, PTH1R, STK4, MARCKS, IFT38,
CMTM3, RIGI, MRC1, CRYBB1, STAT5A, VIPR1, SHISA5, PTPDC1, FBP1, ITGA8, AKR1B1, TMEM204, LGMN, ATP1B3, CLEC7A, TXNDC12, GJA1, MLLT3, PLXND1, SLCO2A1, LY75, PALLD, VSIG4, RFK, NOVA1,
ZSWIM6, ATF5, GPR35, EPB41L2, PIGR, IL10RA, HAPLN4, CELSR1, MAMDC2, TOR3A, SLC40A1, ATP2B2, SMAD6, NTAN1, SULT1A1, CNTLN, MAOB, KLHDC8A, TCN2, C1QB, STN1, NCKAP1L, AHSG, CLPX, APOH,
PRPF3, RSAD2, PTGDS, RASGEF1B, LY6E, FCER1G, CCDC141, APOF, ARHGEF25, ABCC9, CFP, NTRK2, LIPC, IGSF10, NT5E, KLHL13, SCIMP, CRY1, CEP131, GLUL, KDM6A, CD86, RASAL1, BMP10, PRKCB,
ENPEP, ZEB2, MITF, CD300LG, COG5, AZIN2, SERPINA6, ATP2C1, CDX4, SLC6A13, ITIH1, CD68, LBR, CYBA, FOLR2, TXNDC16, NFIA, GBA2, USP18, FAM110B, GIMAP8, DSE, EMILIN1, SH3BP5, AFM,
DPYS, CP, ATP8A1, GLDC, STAT1, ARHGEF19, ITIH2, PGM1, KANK2, CSF1R, COLEC11, AIF1, C17orf78, HOMER2, MERTK, EHD3, RNF213, SLC39A8, CKB, PLD4, NMI, RGS12, FOXF1, GYPC, GC,
COLEC10, IYD, ITGB2, TFEB, SLC16A12, ITGA5, PLAGL1, FKBP5, SLC17A1, TRH, LEPROTL1, PAXX, HNRNPA3, LEO1, MBL2, PDE3A, NRN1, MAGIX, GNG2, NT5C2, APOA4, RGS2, EMC10

Decreased expression (434):
AADAT, ACSF3, TLE3, MIP, PTCRA, F2R, RPP40, EFNA5, SLC16A11, MARCHF2, ADISSP, GATB, ACSM5, KCTD15, MEIG1, C6orf136, UPB1, GABARAPL1, ABCB1, CLU, ACBD5, CYCS, DHRS7B, CFAP54, ACAA2,
GNA12, SPATA24, NR1D2, FITM1, ANXA13, TAX1BP1, C3orf49, NOX4, DPY19L3, C22orf39, MALSU1, STARD7, TDRKH, COX6B1, ENPP2, HPRT1, SPTLC3, ABCB8, TGFBRAP1, SSTR2, IL17RB, TSEN2, VEZT, ABCG2, MPP7,
KLHDC7A, COQ3, COX19, PMPCB, GDE1, ZHX2, FBXO21, GOLM2, UAP1L1, IARS2, KMO, ATPAF1, DIS3L2, CLMN, CREB3L2, MINDY3, TMEM147, ACSM3, NALF2, PPP1R10, OCIAD2, NOA1, CUX1, TSPYL5, PARD3,
LRPPRC, FAABTP, FBXW5, SLC16A13, EIF4EBP1, NDUFA10, SLC25A19, MTRF1, REEP6, ACSL4, SCARB2, MCL1, SLC2A5, GFM1, TULP1, PHOSPHO1, MEOX2, CIART, NLN, NME4, PYROXD2, SLC35F2, PEX11A, CHPT1, BLVRB,
AKR1E2, PRMT7, DTYMK, ADI1, PITX3, CACNA1D, PABPC4, WIPI2, ACOX1, HMGCL, NT5DC2, KIAA0825, D2HGDH, NDUFV2, RNASE13, PRDX5, MTERF4, ENPP3, AREL1, GHITM, TOM1L2, RPL18A, SLC25A33, AZIN1, MOGAT1,
ACOX2, FLAD1, PDHA1, ATG14, PRRG4, HSD17B11, NDUFAF7, IRAK1, RPL10A, C1QBP, FABP1, TMEM243, ATP5PB, SCN8A, ALDOC, UNC13B, EMC9, CAPN8, MRPL57, ENPP5, FAM185A, MRPS21, MPV17L, MTG1, PRELID1,
IPO11, RPS15A, SLC25A17, MRPL10, PLA2G6, COX7A2L, ARL6IP1, CCDC28A, BFAR, SPHK1, C6, UCP3, CFAP100, MRPL16, AFG1L, PAQR7, NDUFV3, SUSD4, MPDZ, AKR1A1, KHSRP, THNSL2, ETFBKMT, DTD2, GINS4,
ATOX1, MBNL2, SPG7, UBAP1, MRPS17, COX6A1, CATSPER2, ERCC3, TEF, RPS7, HSPA9, DPP7, THAP12, ACAA1, FAM47E, RD3, TLR5, TPRKB, FDX1, PHYH, IGBP1, XKR9, LAD1, ACSF2, C8A,
RETSAT, CYP2E1, PAFAH2, MAPK9, FITM2, TBC1D30, ADHFE1, LPIN2, CCDC30, ABHD11, SHTN1, BRAP, TLN2, GAS7, STRADB, BTG3, MCM10, SLC25A3, OMD, AIFM3, HCRTR2, FH, ELOVL3, GABRB3, EEF1AKMT1,
LAMP1, NR3C2, NCAM2, SUCLG2, ZNF445, ATG16L2, HIBCH, SLC18A1, AOX1, LPL, SYNJ2, PGAP2, HSF2BP, POLR1D, USP10, ANKRD33B, ATG7, COASY, CAPN9, CHDH, IPO5, TCP11, LETMD1, GRM8, VWA8,
TFB2M, OLA1, SLC41A2, ADSS2, CALCR, RCBTB2, SMPD3, SOD2, ABAT, XYLB, SIRT5, FYB2, DNAAF9, GNAI1, CAPNS1, SCP2, FMO5, C9orf72, P2RX4, TMEM176B, AGXT2, POU3F3, PCCA, ALDH5A1, ATP11C,
SUGCT, ADORA1, ALDH7A1, RARRES1, NARF, TNPO1, TBX1, ABHD18, VPS41, TOR1A, MRPS18B, DPY19L1, SLC41A1, COX6B2, DLST, RPS8, PNPO, CAV1, SNRPN, DCAF12, ZNF706, PHB1, HES6, ARSA, PNPLA8,
SLC15A5, SEMA5B, TSPAN10, PSMB7, ABCB10, AKIP1, BHLHE41, TIAM1, TPMT, BCKDHA, ACP6, TTC33, ADIPOR2, RPL4, EPHX2, USP20, SLC35F1, UQCRC2, SYTL1, MAGEE1, TMEM176A, PARD3B, PTPMT1, POLR2L, RASSF3,
EEF1G, EIF2AK1, RPS26, UQCRFS1, HSPB6, FOXRED1, CYP8B1, PCP4, HSD17B12, HERC4, ACADS, LACTB, HSD17B10, MPDU1, DIPK2A, SERP2, ADAM32, PROCA1, WDR45, SORT1, LDHD, MGST1, SUCLG1, KLHL24, PABPC1,
HSPD1, EPS8L2, TEFM, NDUFAB1, AQP4, ASIC5, MRPL30, BSCL2, FBXO8, SCAMP5, IMMT, LAP3, PPA2, SCIN, TRIT1, HMBS, IREB2, TCAIM, TOR1AIP2, ADAM11, OXNAD1, ATG12, MAFF, PDXK, TFF3,
ADARB2, TTC3, MTNR1A, SMARCA2, ALAS2, NDUFS1, VCL, HARBI1, CBLC, SLC6A16, DBP, HAPSTR1, RAD23B, ASNS, ISCU, PARD6B, CLSTN3, PSME1, MIPEP, OXR1, STBD1, EIF5A, NDUFB3, ZBTB16, FKBP11,
NDUFS2, MTFR1, MRPL33, EPHX1, C19orf33, JPH1, CIB3, ACAD10, DNASE2B, COQ7, NABP1, TMEM143, SLC35E3, SEL1L3, MTCH2, TMEM255B, BLOC1S6, CLYBL, REXO2, AK3, PGAM1, ZC3H15, TRIM67, RPS6, MAPK15,
NARS2, UGDH, TACO1, FMN2, BRIP1, GCDH, SH3BGRL2, SLC22A15, NMT1
